Gene list: BRD-K28187112
Species: Homo sapiens
Database: Harmonizome dataset LINCS L1000 CMAP Chemical Perturbation Consensus Signatures
Set type: small molecule perturbation
Association: gene-small molecule associations by differential expression of gene following small molecule perturbation
Measurement: gene expression by L1000 assay

Increased expression (64):
- SYNGR3 (synaptogyrin 3)
- SYNGR1 (synaptogyrin 1)
- TGFB3 (transforming growth factor beta 3)
- MMP12 (matrix metallopeptidase 12)
- PGCKA1 (PDCD10 and GCKIII kinases associated 1)
- CX3CL1 (C-X3-C motif chemokine ligand 1)
- SV2B (synaptic vesicle glycoprotein 2B)
- ARID5A (AT-rich interaction domain 5A)
- FAHD2A (fumarylacetoacetate hydrolase domain containing 2A)
- GNG3 (G protein subunit gamma 3)
- NKX2-2 (NK2 homeobox 2)
- MYH11 (myosin heavy chain 11)
- SYT11 (synaptotagmin 11)
- SLC23A2 (solute carrier family 23 member 2)
- COLGALT2 (collagen beta(1-O)galactosyltransferase 2)
- SUV39H1 (SUV39H1 histone lysine methyltransferase)
- WWTR1 (WW domain containing transcription regulator 1)
- NEFH (neurofilament heavy chain)
- THSD4 (thrombospondin type 1 domain containing 4)
- TYROBP (transmembrane immune signaling adaptor TYROBP)
- RAB15 (RAB15, member RAS oncogene family)
- DYNC1I1 (dynein cytoplasmic 1 intermediate chain 1)
- FAIM2 (Fas apoptotic inhibitory molecule 2)
- BAHCC1 (BAH domain and coiled-coil containing 1)
- STC1 (stanniocalcin 1)
- CACNA1A (calcium voltage-gated channel subunit alpha1 A)
- MFGE8 (milk fat globule EGF and factor V/VIII domain containing)
- FAIM (Fas apoptotic inhibitory molecule)
- NUDCD3 (NudC domain containing 3)
- RPS4Y1 (ribosomal protein S4 Y-linked 1)
- SNX10 (sorting nexin 10)
- KRT19 (keratin 19)
- CCN3 (cellular communication network factor 3)
- BCAS1 (brain enriched myelin associated protein 1)
- LZTS3 (leucine zipper tumor suppressor family member 3)
- ZG16 (zymogen granule protein 16)
- SOD3 (superoxide dismutase 3)
- BCL7A (BAF chromatin remodeling complex subunit BCL7A)
- NME1 (NME/NM23 nucleoside diphosphate kinase 1)
- YWHAH (tyrosine 3-monooxygenase/tryptophan 5-monooxygenase activation protein eta)
- SRGN (serglycin)
- MMP7 (matrix metallopeptidase 7)
- DDX3Y (DEAD-box helicase 3 Y-linked)
- BUB1B (BUB1 mitotic checkpoint serine/threonine kinase B)
- PNMA8A (PNMA family member 8A)
- GPR19 (G protein-coupled receptor 19)
- GALNT12 (polypeptide N-acetylgalactosaminyltransferase 12)
- GPM6B (glycoprotein M6B)
- MIR9-1HG (MIR9-1 host gene)
- CANT1 (calcium activated nucleotidase 1)
- NTRK3 (neurotrophic receptor tyrosine kinase 3)
- LSAMP (limbic system associated membrane protein)
- NDST4 (N-deacetylase and N-sulfotransferase 4)
- SEPTIN4 (septin 4)
- CHST7 (carbohydrate sulfotransferase 7)
- PCDH9 (protocadherin 9)
- RNASEL (ribonuclease L)
- PRF1 (perforin 1)
- MAP3K4 (mitogen-activated protein kinase kinase kinase 4)
- LGALS1 (galectin 1)
- S100B (S100 calcium binding protein B)
- GEM (GTP binding protein overexpressed in skeletal muscle)
- TCIM (transcriptional and immune response regulator)
- TRAPPC10 (trafficking protein particle complex subunit 10)

Decreased expression (77):
- ZDHHC6 (zDHHC palmitoyltransferase 6)
- TRDN (triadin)
- DHX57 (DExH-box helicase 57)
- HS2ST1 (heparan sulfate 2-O-sulfotransferase 1)
- PPP1R3A (protein phosphatase 1 regulatory subunit 3A)
- MYH1 (myosin heavy chain 1)
- SZT2 (SZT2 subunit of KICSTOR complex)
- CRCT1 (cysteine rich C-terminal 1)
- CTDSPL (CTD small phosphatase like)
- GPR88 (G protein-coupled receptor 88)
- FGFR2 (fibroblast growth factor receptor 2)
- ACSM1 (acyl-CoA synthetase medium chain family member 1)
- FHIT (fragile histidine triad diadenosine triphosphatase)
- CR1 (complement C3b/C4b receptor 1 (Knops blood group))
- FGF21 (fibroblast growth factor 21)
- ZNF750 (zinc finger protein 750)
- SH3GLB1 (SH3 domain containing GRB2 like, endophilin B1)
- MYL11 (myosin light chain 11)
- TGM3 (transglutaminase 3)
- CASK (calcium/calmodulin dependent serine protein kinase)
- MSI1 (musashi RNA binding protein 1)
- FYCO1 (FYVE and coiled-coil domain autophagy adaptor 1)
- SLURP1 (secreted LY6/PLAUR domain containing 1)
- APOBEC2 (apolipoprotein B mRNA editing enzyme catalytic subunit 2)
- DUSP13B (dual specificity phosphatase 13B)
- OR7C1 (olfactory receptor family 7 subfamily C member 1)
- CCNL2 (cyclin L2)
- NRAP (nebulin related anchoring protein)
- ATP2A1 (ATPase sarcoplasmic/endoplasmic reticulum Ca2+ transporting 1)
- SRR (serine racemase)
- MYH2 (myosin heavy chain 2)
- SYNPO2L (synaptopodin 2 like)
- NKTR (natural killer cell triggering receptor)
- ARHGEF26 (Rho guanine nucleotide exchange factor 26)
- NLRP3 (NLR family pyrin domain containing 3)
- NEB (nebulin)
- MYH7 (myosin heavy chain 7)
- QRICH1 (glutamine rich 1)
- COLQ (collagen like tail subunit of asymmetric acetylcholinesterase)
- IFRD2 (interferon related developmental regulator 2)
- GPRC5D (G protein-coupled receptor class C group 5 member D)
- SLC38A7 (solute carrier family 38 member 7)
- TRO (trophinin)
- ALDH3A2 (aldehyde dehydrogenase 3 family member A2)
- CDSN (corneodesmosin)
- KLHL41 (kelch like family member 41)
- STUB1 (STIP1 homology and U-box containing protein 1)
- IL36A (interleukin 36 alpha)
- ATP1B4 (ATPase Na+/K+ transporting family member beta 4)
- HAL (histidine ammonia-lyase)
- ESRP2 (epithelial splicing regulatory protein 2)
- ZNF276 (zinc finger protein 276)
- ARG1 (arginase 1)
- OTUD7B (OTU deubiquitinase 7B)
- HOXB8 (homeobox B8)
- STK16 (serine/threonine kinase 16)
- PEX10 (peroxisomal biogenesis factor 10)
- RGS14 (regulator of G protein signaling 14)
- DNAJA3 (DnaJ heat shock protein family (Hsp40) member A3)
- OR1A2 (olfactory receptor family 1 subfamily A member 2)
- TTN (titin)
- ZNF749 (zinc finger protein 749)
- CFAP46 (cilia and flagella associated protein 46)
- ORMDL2 (ORMDL sphingolipid biosynthesis regulator 2)
- KLK13 (kallikrein related peptidase 13)
- RPAIN (RPA interacting protein)
- LAMB4 (laminin subunit beta 4)
- ABAT (4-aminobutyrate aminotransferase)
- OXA1L (OXA1L mitochondrial inner membrane insertase)
- SPRR2B (small proline rich protein 2B)
- TGM1 (transglutaminase 1)
- GPR173 (G protein-coupled receptor 173)
- LDB1 (LIM domain binding 1)
- MAP3K1 (mitogen-activated protein kinase kinase kinase 1)
- PRKAR2A (protein kinase cAMP-dependent type II regulatory subunit alpha)
- PYGM (glycogen phosphorylase, muscle associated)
- TCHH (trichohyalin)
